Gene set: BC-80-FK74_0.1uM
Species: Homo sapiens
Database: Harmonizome dataset NIBR DRUG-seq U2OS MoA Box Gene Expression Profiles
Description: Dose=0.1uM, Cyclopropylmethyl-[7-(5,7-dimethyl-benzo[1,2,5]thiadiazol-4-yl)-2,5,6-trimethyl-7H-pyrrolo[2,3-d]pyrimidin-4-yl]-propyl-amine, CRF1 Antagonists targeting CRHR1 (Novartis, 9845805)
Link: https://pubchem.ncbi.nlm.nih.gov/compound/9845805
Set type: drug perturbation
Association: gene-drug perturbation associations by differential expression of gene following drug perturbation
Measurement: gene expression by RNA-seq

Increased expression (19):
- ARHGEF39 (Rho guanine nucleotide exchange factor 39)
- C19orf33 (chromosome 19 open reading frame 33)
- RPLP2 (ribosomal protein lateral stalk subunit P2)
- PHPT1 (phosphohistidine phosphatase 1)
- MCM4 (minichromosome maintenance complex component 4)
- GAPDH (glyceraldehyde-3-phosphate dehydrogenase)
- NDUFA9 (NADH:ubiquinone oxidoreductase subunit A9)
- RPS14 (ribosomal protein S14)
- XKR7 (XK related 7)
- TRIM56 (tripartite motif containing 56)
- S100A2 (S100 calcium binding protein A2)
- RHOG (ras homolog family member G)
- RPS27 (ribosomal protein S27)
- NDUFA11 (NADH:ubiquinone oxidoreductase subunit A11)
- COX8A (cytochrome c oxidase subunit 8A)
- APRT (adenine phosphoribosyltransferase)
- KRT81 (keratin 81)
- COX6B1 (cytochrome c oxidase subunit 6B1)
- SSR4 (signal sequence receptor subunit 4)

Decreased expression (11):
IVD, OSBPL2, DHRS2, EEF1D, HNRNPAB, RPL11, XPC, ESYT2, CEBPG, EIF4B, FTH1
